Gene list: LRRK2 knockdown 96h MCF7
Species: Homo sapiens
Database: Enrichr library L1000 Kinase and GPCR Perturbations
Set type: genes differentially expressed after knockdown, knockout, mutation or overexpression of the named gene
Resource: https://clue.io/

Up-regulated or higher (300):
AAAS ACAP2 ACOT11 ADAM22 ADAMTS6 ADARB2 ADCY8 AGGF1 AGTR2 AIFM1 AIPL1 ALX3 AP4E1 APOL2 APOL5 ARID4B ASH1L ASIP ATP1B2 BBS9 BIN3-IT1 BNC1 BTBD18 BTN2A3P BTRC
CACNA1C CACNA1G CADM3 CAMKK2 CAPN6 CCDC82 CCR9 CCT8 CD40 CDC5L CEP162 CEP290 CFAP43 CLOCK CNOT2 CNOT4 CNTN6 COL4A6 COLEC10 COX7C CPLANE1 CRABP2 CRYBG2 CSNK1E CTAGE1
CYP2U1 DCAF4 DEPDC5 DIS3 DNAH6 DPH5 DSTYK EEF2 EIF2B1 EIF3L EML2 EPHA5 EPS8L1 ERP29 ESRRA ESS2 EXOG F2RL2 FAM120C FAM13C FBXO11 FBXO4 FCGR1A FMO6P FNDC3A
FOXN3-AS2 GALR1 GART GCNT4 GDF10 GEMIN4 GFM1 GLE1 GLYAT GM2A GNRHR GOLGA6A GPATCH2L GPATCH4 GPR107 GPR12 GPR85 GPRASP3 GRIA1 GRIN2C H2BC15 HAO2 HFE HLA-DRB4 HPSE2
HRH4 HTATSF1 IFNA16 IFNA17 IFNA21 IFNA4 IFNA7 IL23A IL25 INE1 INTS11 ITGB3 KCNA1 KCNA10 KCNAB3 KCNG1 KIAA0509 KIF25-AS1 KIF5A KIRREL1 KLF12 KRT85 KRTAP2-4 KXD1 L3MBTL1
LAMB4 LCOR LOC100131510 LOC100134713 LOC100288594 LOC257152 LOC339290 LOC441601 LRRTM4 MAGEC1 MAU2 MC4R MC5R MCF2 MCM3AP MECR MICU1 MKS1 MMP16 MPHOSPH9 MTNAP1 MYEF2 MYT1 NGDN NHERF4
NKRF NOS1 NPFF NPR2 NPVF NPY4R NRIP2 NSUN3 NTNG1 NUP54 NUS1P3 NYX ODAD2 OR10H3 OR12D3 OR1G1 OR2B2 OR7A17 OR7C2 OR7E24 OTOR OTUD4 PAX8 PCDHA6 PCDHGB5
PCNX2 PDPR PHF2 PHF8 PI4K2A PITPNA PKD1L1-AS1 PKDREJ PKM PKNOX1 PLEKHA2 POFUT2 POLR1F POLR2A POU6F1 PPIA PPP4R4 PRAMEF12 PRDM5 PREX2 PRKD1 PROZ PTPRJ PWP1 QPCTL
R3HCC1L RAD51D RARB RASGRF1 RELA RFX7 RHEB RHOT2 RNF17 RNGTT RNPS1 ROR1 RPL12 RPL13 RPL13A RPL35 RPL4 RPL8 RPS14 RPS28 RPS8 RPUSD2 RRN3P1 SCAND1 SCAND2P
SDC1 SEMA4F SH2B1 SLC25A21 SLC25A30 SMG6 SMIM2 SPACA1 SPAM1 SPIN2A SPSB3 SPTBN5 SRC SSX3 STAMBPL1 STEAP1B SUOX TAF1 TAP2 TARBP2 TAS2R1 TAS2R16 TAS2R4 TDRD3 TDRKH
TEX15 TEX41 TFAP4 TGFBR1 THAP9 THNSL1 THRA TM9SF3 TMEFF1 TMEM80 TMLHE TNFRSF25 TNKS TRMT9B TRO TUBA8 TXNRD2 UBA52 USP27X USP29 VDAC1 WRNIP1 XIST XYLB YARS2
ZBTB33 ZBTB6 ZCCHC4 ZFP36L1 ZFP69B ZFYVE9 ZKSCAN8 ZNF10 ZNF132 ZNF143 ZNF154 ZNF157 ZNF174 ZNF197 ZNF221 ZNF239 ZNF280B ZNF287 ZNF460 ZNF480 ZNF484 ZNF74 ZNF835 ZSCAN32 ZXDB

Down-regulated or lower (300):
AAGAB AANAT ACKR5 ADAM18 ADAM20 ADAM3A ADGB ADRB1 AGAP2 AGRP ALOX12B ALOXE3 AMHR2 ANGPT4 ANKRD36BP2 ANKS1B AP4M1 APEX1 ARR3 ATOH1 ATP2B3 ATP5F1E ATXN3L AVP BORCS6
BRSK2 BTC BTG4 C3orf36 C5AR2 CABP2 CACNA1H CACNA1S CACNB1 CACNG1 CAPN10 CAPZA2 CBX2 CCAR2 CCDC40 CCDC70 CDKL2 CDKL5 CDX4 CEACAM4 CEP15 CEP41 CFAP46 CHMP4A CHRNA4
CHRNE CINP CNGB3 COG4 COL4A3 COPE COQ8B CRYBA1 CRYGA CYP2F1 DDX41 DKKL1 DLGAP2 DNAI2 DPYSL4 DRD3 DRD4 DYM EBNA1BP2 EFNA2 ELOA2 EMX1 EPO ERICH1 ESR2
ETV2 EXTL1 FAM224A FBXO24 FCN2 FLJ13224 FNDC11 FNDC8 FOXB1 FOXD2 FOXD3 FOXE3 FOXL1 FRMD8 FSCN2 FZD8 GABRG3 GADD45GIP1 GBX2 GDNF GIPR GLRA1 GLRA2 GPR173 GPR50
GRAP GRIN1 GRIP1 GSTK1 GSTZ1 GUCY2D H1-1 H1-3 H2AC15 H2AC16 H2AC18 H2AC4 H2AP H2BC14 H2BC17 H2BC3 H3C7 H4C13 H4C7 HES2 HIGD2A HNF4A HOXB8 HS3ST3B1 HTR1A
HTR3B ICAM5 IGLV6-57 IL4 IRGC IRS4 JMJD6 KCNH6 KCNQ4 KIAA0319 KIR3DX1 KLF8 KMT5A KNL1 KRT37 KRTAP1-3 LBX1 LDHAL6B LFNG LHX5 LILRA5 LINC01558 LOC100127886 LOC100129648 LOC100130741
LOC100287483 LOC145678 LOC1720 LOC646934 LPAL2 LRCH4 LRIT1 LRRC3 MAPK11 MAPK13 MED28 MIP MKRN7P MOS MROH9 MRPS14 MTERF4 MTMR8 MTNR1A MUSK MYO7B NEU2 NEUROG3 NHP2 NOP14-AS1
NOVA2 NPBWR2 NPHP1 NR6A1 NTN1 NUSAP1 OMP OR10C1 OR10H2 OR7A10 OTOF OVOL1 P2RX2 P2RY4 PBRM1 PCNX1 PDX1 PGK2 PHAF1 PIN1P1 PITX3 PIWIL2 PLA2G2E PLEKHG6 PLEKHM2
PMS2P4 PNLIPRP2 POU4F3 POU6F2 PPIAL4A PPIC PPP1R3A PPP1R7 PPY PPY2P PRDM16 PRDM8 PRDM9 PRKN PRLH PRMT8 PRX PSORS1C1 PTTG2 PYGO1 RAB40AL RAB8A RAX RBMXL2 RCVRN
RECQL4 REG1CP RFPL1 RFX3 RGR RMND5B RNF126P1 RPA4 RPL3L RPS3A RPS6 RS1 RTEL1 RXFP3 SAP30 SCN4A SCNN1D SEC14L4 SHH SIRT4 SLC12A4 SLC13A2 SLC25A42 SLC2A8 SLC30A9
SLC66A1 SNF8 SOX14 SOX21 SOX30 SPATA1 SPEF1 SPPL2B SPTLC3 SSX7 ST8SIA2 STK11 STRN3 SYNGR4 TBC1D29P TCEAL4 TCP10L3 TEF TEX28 THAP3 THOC5 TLX2 TMEM74B TNIP3 TNP2
TPI1 TREX2 TRPC3 TSPY1 TSSK1B TTC1 TTC22 UBE2B UBE4A UGP2 USH2A USP22 VENTX VENTXP1 WNT1 YWHAH-AS1 ZIC4 ZNF235 ZNF442 ZNF549 ZNF771 ZNF79 ZNF80 ZNRF4 ZPR1P1
